Organism: Homo sapiens
Source: Harmonizome dataset LINCS L1000 CMAP Chemical Perturbation Consensus Signatures
Set type: small molecule perturbation
Association: gene-small molecule associations by differential expression of gene following small molecule perturbation
Measurement: gene expression by L1000 assay

Increased expression (215):
ST13, KCTD5, PCNX4, CSGALNACT1, DENND4C, MYO5C, CEP290, CD2AP, MEPE, DTWD1, RINT1, RAB23, CEBPD, SLC25A17, ZNF235, NINL, PLOD2, EEF1AKMT3, CROCCP2, LRRC1, PANK4, STK38L, SMC4, ARGLU1, CERK,
DBT, RNF11, FUT9, B4GALT4, PAX9, NLGN4X, DPP8, ADAM2, MLLT3, NR0B1, SLC7A7, KLF3-AS1, PAWR, BRD1, DBF4, WRN, BMP8A, RAD17, HAUS6, NSUN5P1, SGMS1, ING2, USP24, SLC25A36, KRIT1,
LTN1, LOC155060, USP32P2, SRSF11, NAA50, FOXE3, SLC25A40, PFKFB2, DNTT, TAF4, TENM1, RFC1, SCN3A, ZNF177, ISCA1, LPIN1, TUBAL3, NPTN, SYNE2, MOSPD1, SPAG16, TAF1A, RMND5A, GNE, KAT6A,
UBR2, CEP135, CYTH1, GLS, EIF2D, TCFL5, PCMTD2, SNHG14, ZFX, EXD2, MAGEC2, STAG3, ROPN1B, ZBTB25, SNAPC1, PRKRIP1, AHCTF1, FAM13A, CENPC, MYO9A, KDELR2, HECA, RNF14, BCL11B, TMEM158,
CCPG1, MAPK1IP1L, CCNT2, HAUS3, NCKAP1, PGM3, INAVA, HIF1A, MAGEA8, PPWD1, WRAP73, RPS4X, MTHFD2L, RIBC2, USP1, COCH, PAPOLA, ZBTB14, DEDD, ALKBH1, TRIM52, ARL4A, ZNF37BP, SLC7A5, DHPS,
RSRP1, FBXO34, GOLGA8A, PIGB, USP15, UBAP1, GABBR1, POLE, ATP11B, MNS1, KDM5B, STRAP, KDM3A, MLXIP, ZNF266, ZNF692, AGGF1, EIF3D, PCDH9, GCNT2, ATXN10, RGS7, ZNF331, NEK4, TRAPPC11,
GRAMD1B, ITCH, CMPK1, TEX15, ACSBG2, PPM1A, TTC13, CCSER2, LRIF1, ZNF280D, PIAS1, SNX24, FBXL14, PPP1CC, MAP2K1, PCBP3, DMP1, THUMPD1, ACTL8, RAB11FIP2, ACBD3, IGHMBP2, DPP6, APBA2, GGA1,
RABGAP1L, PNISR, GOLGA7, RPS13, KDELR3, EEIG1, FIRRM, DTX3, LGR4, STIL, LEFTY1, DGKI, RNASE2, SHQ1, DMXL2, RPL41, MAGEB2, USP25, P4HA2, CEP76, ALG6, WDR33, HIRA, MAGEA11, RASAL2,
TEX2, PPM1B, ASIC3, DPY19L2P2, EGLN1, RNF6, PCNP, MGAT4C, KLHL9, AKAP7, PIP5K1B, ERMP1, TAB2, CD2, AP4E1

Decreased expression (254):
TIMP1, AZGP1, CHMP6, ADCY9, CFB, WNT11, BICD2, CD226, HPSE2, TLR2, CASS4, EMID1, HSD17B8, CUEDC2, LGALS3BP, PIP, FBXO2, NOD2, FES, UCP2, LSM5, HHAT, BRMS1, PDE6G, BCKDHA,
CD19, PTPN6, ABHD2, BCCIP, SLC35H1, FAM174B, CRABP2, ENDOD1, CLEC10A, MMP24, LSM6, KRT17, MPPED1, HIF1AN, NNMT, INO80D, SPAG7, SCNN1A, KLK7, MATN1, SEC24C, IL36G, BAG1, PGLYRP4, PTPRT,
IL37, AKT1, TNNT3, MAP3K12, SPIDR, CCL2, SERPINA1, RALGPS2, GABBR2, KALRN, HCG9, GNA15, UBFD1, PCBD1, KCNK15, GATB, SLC12A4, NT5C, PANX1, PMVK, F2RL2, SFTPD, PNPO, SIX1, CDC42EP4,
PTPRU, GMIP, MAP4K2, PDZK1, ARHGEF5, TNNI2, WFDC2, TYMP, FKBP1B, MC1R, NUP93, NGRN, NECTIN1, PAX2, PRB3, ITPKC, ACVRL1, ARAP1, CLDN3, GOLIM4, TEX264, TRPC2, ITGB8, PRICKLE3, PSTPIP1,
HPS6, YJU2, TNNI1, SCN10A, THNSL2, TIMM23, CXCL14, MYBPC1, TNFRSF10C, SERPINA3, CCL24, HEYL, GNAT2, ARMH3, FUZ, ABCA3, TTPA, KLK6, TPM3, SLC16A8, FLOT1, STATH, CCDC22, EXOSC7, PAOX,
P2RY6, C3, TRPC4AP, RASIP1, OGFOD1, OASL, UVRAG, TLX1, FLT3, FCAR, IQSEC3, NOLC1, ACADL, ADRA2C, HOXB1, SNX17, ACSM1, WSB2, NUDT18, TGM4, PHAF1, GPX1, LMX1B, MED12, KRT14,
TNFSF14, MPDU1, ATN1, ZDHHC24, FTO, TEC, PDCD11, DDAH2, TAF6L, ATP1B4, HTR3A, NKAIN1, EMP3, ESPN, AATF, RBPJL, TRPV4, ELMO3, MAP4, FCRL2, MMP10, GDAP1, TINAGL1, LIMS3, PLD2,
CNTFR, HDAC6, SPINK5, TBC1D16, MAGED2, DEFA6, SLC68A1, ST6GALNAC2, IL12RB1, HYAL1, GPR68, GRM4, FBXL15, WDR18, IFNGR2, ATP2A1, C5AR2, TSR2, RPL35, LSM12, TREX2, DMBT1, HSPB8, NAAA, NBR2,
APOBEC3F, RARRES2, ABR, NT5M, UBTF, SLC17A3, MVP, FRY, ZNRD2, TBXAS1, TSHZ2, IVL, FBXO40, CDCA4, CARTPT, ATP6V0B, RFXANK, NCR2, SPDEF, H1-1, SMUG1, ZNF385D, SLC28A1, ABCA12, SUMO3,
TBCB, PQBP1, CELSR1, CACNG5, AVL9, SOX12, HLA-DQB2, PYCARD, ANPEP, ATPAF2, KLK8, MYBBP1A, ABL2, ELAC2, FGF20, ASMTL, RNLS, CDK16, ANOS1, GBF1, KCNJ9, P3H3, NUDT3, PSMC5, UBXN1,
PNMA2, PCBP4, ACVR1, AGPAT2

Set: BRD-K06203116
